Set: miR-92a-1 Tail bud Knockout GSE63813
Species: Mus musculus
Database: Enrichr library RNA-Seq Disease Gene and Drug Signatures from GEO
Study: GSE63813
Set type: genes differentially expressed between conditions of a GEO RNA-seq study
Resource: http://www.ncbi.nlm.nih.gov/geo/

Up-regulated or higher (498):
Aars1, Abl1, Abr, Acaca, Acat2, Acin1, Acly, Actb, Actg1, Actn4, Adam19, Adgra3, Adgrl2, Adnp, Afdn, Agrn, Ahctf1, Akt1, Amotl1, Ankrd11, Ankrd17, Ankrd52, Anln, Aplp2, App,
Arhgap35, Arhgdia, Arhgef2, Arid1a, Arid2, Arid3b, Atp1a1, Atp2a2, Atp7a, Atxn2l, Axin2, Bag6, Bahcc1, Baz2a, BC005537, Bmpr2, Bptf, Brd3, Btg2, Cracd, Cad, Calr, Calu, Cbx3, Ccdc186,
Ccnd1, Ccnjl, Cdc42bpb, Cdh2, Cdk16, Cdk4, Cdx2, Cdx4, Celsr1, Cemip2, Cep250, Cfl1, Cgnl1, Chd3, Chd7, Cic, Ckap4, Clstn1, Cnot1, Cnot6, Col18a1, Col4a1, Col4a2, Col5a1, Colgalt1,
Copg1, Coro1c, Csde1, Csnk1d, Ctbp1, Ctnnb1, Cul7, Cyb5b, Cyp51, D5Ertd579e, Dab2ip, Dag1, Dbn1, Dcakd, Dcbld2, Dchs1, Ddb1, Ddi2, Ddx17, Ddx3x, Dgcr2, Dhcr24, Dicer1, Dll1, Dnmt1,
Dock6, Dock7, Dot1l, Dpysl5, Drosha, Dsp, Dst, Dync1h1, Eaf1, Ece1, Edc4, Edem1, Eef2, Eif2s3x, Eif3b, Eif3c, Eif4g1, Eif4g2, Eif4h, Elovl6, Ep400, Epb41, Ephb4, Ergic1, Espl1,
Ets2, Exoc5, Extl3, F2r, Fam120a, Fam135a, Farp1, Fasn, Fat1, Fbln1, Fbln2, Fbn2, Fdps, Flna, Flnb, Fmr1, Fn1, Fndc3b, Foxk2, Foxm1, Fras1, Frem1, Frem2, Fscn1, Fxr1,
Fzd10, G3bp1, Ganab, Gatad2a, Gcn1, Gja1, Glg1, Glyr1, Gm10359, Gm12671, Gm12918, GM20721, Zbed6, Gnai2, Gnas, Gnb1, Golga4, Got2, Gpc1, Gpc3, Gps1, Greb1, Greb1l, Gtf2i, Gtf3c1,
Gxylt1, Hba-a1, Hba-a2, Hba-x, Hbb-y, Hcfc1, Herc2, Hip1, Hipk2, Hipk3, Hjurp, Hmcn1, Hmga2, Hmgcr, Hmgcs1, Hnrnpl, Hoxa9, Hoxc10, Hoxc6, Hsp90b1, Hspa5, Hspa8, Hspg2, Huwe1, Hyou1,
Idh1, Idi1, Igdcc3, Igf1r, Igf2, Igf2bp1, Igf2r, Igsf3, Igsf9, Il17rd, Incenp, Insig1, Ints1, Ipo9, Itga3, Itga5, Itgav, Itgb1, Itgb5, Itpr1, Kdm5c, Kdm6a, Kdm6b, Khsrp, Kif21b,
Kif26b, Kif5b, Klhdc10, Kmt2a, Kmt2d, Kpna2, Kpnb1, Lama1, Lama5, Lamb1, Lamc1, Larp1, Larp4, Lbr, Ldlr, Lhfpl2, Limch1, Lin28a, Lrp1, Lrp5, Lrrc58, Lrrc59, Lss, Ltbp1, Luzp1,
Macf1, Macroh2a1, Maged1, Man2a1, Man2a2, Map1b, Map2k2, Map4k4, Maz, Mbtps1, Mdn1, Megf8, Mest, Mex3a, Mia3, Miga1, Mis12, Mki67, Mknk2, Mlf2, Mllt3, Mmp14, Mmp2, Mprip, mt-Nd1,
mt-Nd4, Mta1, Mtcl2, Mybbp1a, Mycbp2, Myh10, Myh9, Myo1b, Myo1c, N4bp2, Nacc1, Nav1, Nav2, Ncam1, Ncapd2, Ncor2, Ncstn, Necap1, Nfe2l1, Nipbl, Nisch, Nomo1, Notch1, Notch3, Nrp2,
Nsd2, Nsmaf, Nt5dc2, Numa1, Nup188, Nup210, Otud4, Pabpc1, Parp1, Pcbp2, Pcdhgc3, Pcgf3, Pcnx3, Pdia3, Pdia4, Peak1, Pgam1, Phc2, Piezo1, Pimreg, Pip5k1c, Pitrm1, Plk1, Plxna1, Plxnb1,
Plxnb2, Plxnd1, Podxl, Polr2a, Ppp1r37, Ppp3cb, Ppp6r1, Pprc1, Prc1, Prpf8, Prr12, Prrc2a, Prrc2b, Prtg, Psmd3, Psme4, Ptbp1, Ptch1, Pten, Ptgfrn, Ptk7, Ptov1, Ptp4a2, Ptprf, Ptprs,
Pxdn, Qki, Rad21, Rad54l2, Rai1, Rapgef1, Rarg, Rbfox2, Rbm15b, Rbm3, Rcc2, Rere, Rev3l, Rhpn2, Rnf213, Rnf38, Rnf4, Rnf44, Rpl10-ps3, Rpl10a, Rpl15, Rpl3, Rpl7a, Rpn2, Rrbp1,
Sall1, Sall3, Sall4, Samd4b, Scd1, Scd2, Scrib, Scube3, Sdc3, Sec31a, Sec61a1, Sema6a, Serinc5, Set, Setd1b, Setd5, Setd7, Sf3b3, Sfxn1, Sh3pxd2a, Slc12a7, Slc2a1, Slc2a3, Slc38a10, Slc38a2,
Slc38a6, Slc4a1, Slc6a6, Smarca4, Smarcc1, Smarcd1, Smoc1, Snrnp200, Snrnp70, Sort1, Sox11, Spen, Sptan1, Sqle, Srcap, Srebf2, Srpra, Srrm2, Stt3b, Sulf1, Sulf2, Sun1, Sympk, Syne2, Tacc2,
Tbc1d16, T, Tcf20, Tcf3, Tcof1, Tcp1, Tead1, Tead2, Tenm3, Tenm4, Tent4a, Tfrc, Tgif1, Thoc2, Tkt, Tln1, Tln2, Tmeff1, Tmem131, Tmem132a, Tmem132c, Tmem245, Tmem72, Tmsb10, Tnks,
Tnks2, Tnpo1, Top2a, Tpm1, Trim28, Trio, Trrap, Tsc2, Ttyh3, Tuba1a, Tuba1b, Tubb5, Tubb2b, U2af2, Uba1, Ubb, Ubc, Ube2z, Ubn2, Ubqln1, Ubr4, Uggt1, Ugp2, Uhrf1, Upf1,
Usp10, Usp34, Usp36, Usp5, Vars1, Vcan, Vcp, Vps54, Wdfy3, Wdr26, Wdr6, Wdr77, Wiz, Wnk1, Wnt5a, Zc3h7b, Zfp36l1, Zfp609, Zfp646, Zmiz1, Zmiz2, Zswim8, Zyx

Down-regulated or lower (496):
Rbis, 2410002F23Rik, 6820431F20Rik, Abi2, Actr3, Ahcy, Ak4, Aldoa, Amph, Ankfy1, Anp32a, Anp32b, Arcn1, Arhgap29, Arpp19, Arrdc3, Arrdc4, Asns, Atad2, Atf4, Atp5f1a, Atp5f1b, Atp5f1c, Atp5if1, Atp5mf,
Atp5pb, Atp5pd, Atxn7l3b, Azin1, Bbx, Bcat1, Bex2, Bex3, Bnip3, Bnip3l, Btf3, Bud31, Cacybp, Calm1, Calm2, Capn6, Casp2, Ccng1, Cct3, Cct4, Cct8, Cdc42, Cdca7, Cecr2, Cenpa,
Cetn3, Chchd1, Chchd2, Chd2, Clcn3, Cmah, Cnbp, Col1a1, Col3a1, Cops4, Cox6a1, Cox6c, Cox7c, Cox8a, Coxfa4, Crabp2, Crk, Csnk1a1, Csrp2, Cul1, Dab2, Dars1, Ddit4, Ddx3y, Ddx5,
Ddx6, Dek, Dhfr, Dhx15, Dhx9, Dlk1, Dnaja1, Dnajc8, Dnajc9, Drg1, Dut, Dync1li2, Dynll1, Dynll2, Dzip3, Eef1a1, Eef1b2, Eef1g, Eid1, Eif1, Eif1ax, Eif1a, Eif2s3y, Eif3a, Eif3e, Eif3h,
Eif3m, Eif4a-ps4, Eif4a2, Eif4b, Eif4e, Eif4ebp1, Eif5a, Elovl2, Eno1, Erdr1x, Fabp5, Fam162a, Fignl1, Fkbp3, Fktn, Fth1, Ftl1, Galk1, Gapdh, Gcsh, Gemin4, Ghitm, Glrx3, Gls, Gm10052,
Gm10076, Gm10123, Erhrt-ps, Gm10163, Gm10177, Gm10273, Gm10275, Gm10288, GM10717, GM10718, GM10719, GM10721, GM10800, GM10801, Atp6-ps, GM11168, GM11518, Gm13237, Gm13461, Gm14226, Gm14681, Gm15387, Gm15500, Gm15501, Gm15542,
Gm16867, Rpl35rt, Gm20716, Gm21092, Gm21596, GM21738, Gm28661, Gm29216, Gm4204, Gm4294, Gm4332, Gm4366, Gm4735, Gm5537, Ppp1ccb, Gm5641, Rps7-ps3, Gm6483, Gm6863, Gm7336, Gm7536, Gm8186, Rps27a-ps3, Gm9385, Gm9531,
Gm9794, Gm9843, Gnai3, Gnl3, Gpbp1, Grb10, H2ax, H2az1, H3f3a, Hbb-bh1, Hdac1, Hdac2, Hells, Hint1, Hmga1, Hmgb1, Hmgb2, Hmgb3, Hmgn1, Hmgn2, Hnrnpa0, Hnrnpa1, Hnrnpa2b1, Hnrnpa3, Hnrnpc,
Hnrnpd, Hnrnpdl, Hnrnpf, Hnrnph1, Hnrnpk, Hnrnpm, Hnrnpu, Hnrnpul2, Hoxa11, Hoxd13, Hprt1, Hsp90aa1, Hsp90ab1, Hspd1, Hspe1, Id1, Igfbp5, Ipo7, Isl1, Kank2, Kdm5d, Klhl7, Kpna3, Krt8, Lars2,
Ldha, Lpl, Luc7l2, Lyar, Lypla1, Mad2l1, Mat2a, Matr3, Mid1, Mob1a, Morf4l1, Morf4l2, Mrfap1, Mrpl12, mt-Atp6, mt-Co1, mt-Co3, mt-Cytb, mt-Nd2, mt-Nd3, mt-Nd5, mt-Nd6, Mterf3, Mtpn, Mtrex,
Myl6, Myrf, Naa50, Naca, Nap1l1, Nasp, Ncapg2, Ncbp2, Ndufa12, Nedd4, Nes, Nip7, Nme2, Nop56, Nop58, Npm1, Nrarp, Nucks1, Nucleolin, Nudt21, Nup153, Nup155, Nup58, Odc1, Oga,
Ogt, Pabpc4, Pafah1b2, Papola, Pcm1, Pcna, Pdap1, Pdgfra, Pdk1, Pebp1, Peg10, Peg3, Pfkfb3, Pfkl, Pgk1, Pgm2, Pgrmc1, Phtf1, Gpi1, Pkm, Pnn, Polr2m, Ppia, Ppig, Ppp1cb,
Ppp1r15b, Ppp2ca, Ppp2r2a, Prdx1, Prdx6, Prkci, Prpf40a, Prrx1, Psat1, Psip1, Psma4, Psma5, Psmc1, Psmd8, Psme3, Pspc1, Ptbp2, Ptges3, Ptma, Ptp4a1, Purb, Rab11a, Ran, Ranbp1, Ranbp2,
Rbbp4, Rbm27, Rbmxl1, Rbx1, Rcbtb2, Rhoa, Rlim, Ro60, Rpl10, Rpl10a-ps1, Rpl11, Rpl13, Rpl13a, Rpl14, Rpl14-ps1, Rpl17, Rpl18, Rpl19, Rpl21, Rpl22, Rpl22l1, Rpl23, Rpl23a-ps3, Rpl23a, Rpl26, Rpl27-ps3,
Rpl27a, Rpl3-ps1, Rpl30, Rpl31, Rpl31-ps8, Rpl32, Rpl34, Rpl35, Rpl35a, Rpl36a, Rpl36al, Rpl37a, Rpl37rt, Rpl38, Rpl39, Rpl39-ps1, Rpl4, Rpl41, Rpl7, Rpl9, Rplp1, Rplp2, Rps10, Rps11, Rps12,
Rps12-ps3, Rps14, Rps15, Rps15a, Rps16, Rps16-ps2, Rps17, Rps18, Rps19, Rps2, Rps20, Rps21, Rps23, Rps23-ps1, Rps24, Rps25, Rps26, Rps27, Rps27a, Rps27l, Rps27rt, Rps28, Rps29, Rps3, Rps3a1,
Rps4x, Rps5, Rps6, Rps6-ps4, Rps7, Rps8, Rps9, Rpsa, Rpsa-ps10, Rtn4, Sae1, Sdad1, Sec61g, Serbp1, Serp1, Sf3b1, Skp1, Slc15a2, Slc16a1, Slc16a3, Slc25a3, Smarca5, Smarce1, Snrpd1, Snrpd2,
Snrpd3, Snrpe, Snx5, Son, Sparc, Srsf1, Srsf2, Srsf3, Srsf7, Ssb, Ssr3, Stard7, Sub1, Sumo1, Sumo2, Sumo3, Syncrip, Taf15, Taok1, Tardbp, Tbca, Tbx4, Tcea1, Tceal8, Tceal9,
Tcerg1, Tfdp1, Tjp1, Tma7, Tmpo, Tmsb4x, Tomm20, Tomm5, Tomm7, Tomm70a, Top1, Tpi1, Tpm4, Tpr, Tpt1, Tril, Tsen15, Tspan6, Tsr1, Txnip, Txnl1, U2surp, Ube2k, Ugdh, Unc5c,
Uqcrc2, Uqcrh, Uty, Vim, Wls, Wsb1, Xpo1, Yme1l1, Ywhae, Ywhah, Ywhaq, Ywhaz, Zfp266, Zfp280c, Zfp442, Zfp518a, Zmat2, Zmym2, Zranb2
